Gene set: BRAF_overexpression_180_GSE46801
Species: Homo sapiens
Database: Enrichr library Kinase Perturbations from GEO
Study: GSE46801
Set type: genes differentially expressed after knockdown, knockout, mutation or overexpression of the named gene
Resource: http://www.ncbi.nlm.nih.gov/geo/

Up-regulated or higher (300):
ABCG1, ADAMTS1, ADGRE2, ADGRF4, AKAP3, ANK3, APPL2, AREG, ARHGEF40, ARID4B, ARL4D, ARSB, ATF4, ATP6AP1, AXL, B4GALT1, BBS2, BCR, BEX1, BICD1, BIN1, BIRC3, BMAL2, BMP2, BMP6,
BPNT2, C1orf216, C3, CAMK2N1, CAP1, CAPRIN2, CARS1, CCL20, CD59, CD74, CD96, CDC37L1, CDC42EP3, CDCP1, CDH19, CDH6, CDK5RAP2, CEBPB, CELF5, CHCHD7, CHD2, CIITA, CLEC2D, CLMN, CMKLR1,
CNIH3, COL14A1, COL22A1, COL8A1, CORO2B, COTL1, COXFA4L3, CPE, CSGALNACT1, CSNK2A1, CSRP1, CTLA4, CTNNA1, CTSC, CXCL8, CXCR4, CYP1B1, DCBLD2, DCN, DCSTAMP, DGAT2, DHRS9, DIPK2A, DLG3, DUSP4,
DYNLT1, EDEM1, EEIG1, EGR1, EHF, EMP1, EMP2, EPHA4, EPOP, EREG, ESR2, FAM162A, FAM20B, FAM20C, FBXL21P, FMN1, FOSL1, FOXO1, FOXP1, FRMD4A, FTSJ1, FZD8, GAP43, GAS7, GFPT2,
GLUD2, GPAT3, GSAP, GSS, GZMB, H2BC5, HECW2, HIF1A, HLA-C, HLA-DPA1, HLA-DQA1, HLA-DQB1, HLA-DRA, HTR7, IARS1, IER3, IFNA1, IFNAR1, IFNGR2, IGFBP3, IL1B, IL1R1, INHBA, ITGB3, JMJD1C,
JUN, KCNK10, KCNK5, KCNMA1, KLC2, KLF4, KLF7, KMO, KRT6B, KRTAP5-AS1, KYNU, LAMA4, LAMB3, LARP6, LDHA, LEF1, LINC-PINT, LOC148413, LOC642852, LRFN5, LRP10, LSM12, LYZ, MAP1B, MBD1,
MCHR1, MCTP1, MEG3, MEX3C, MFSD2A, MIA, MIER2, MMP10, MOB3A, MRC2, MRGPRX4, MRPS6, MSX1, MT1G, MT1X, MT2A, NAB1, NAMPT, NBEA, NDFIP2, NDUFV2, NECTIN3, NEFL, NEFM, NGFR,
NIBAN1, NOTCH2NLA, NOTCH3, NPAS2, NPR1, NPTX2, NR3C1, NRP1, NRXN3, NT5E, NTS, NUDT16, OFD1, PAPPA, PAQR5, PARD6B, PDLIM5, PIK3R5, PLAT, PLAUR, PLEC, PMEPA1, PNP, PODXL, PPME1,
PPP3CA, PRR13, PRSS3, PSMA6, PSME2, PTGES, RAB27B, RAB31, RAB3B, RAC2, RAP1GAP2, RASA2, RFFL, RGL1, RHBDF1, RHOB, RNF41, RNPC3, ROS1, RTN1, S100A13, S100A16, S100A8, SALL1, SCG2,
SCG5, SDC2, SEL1L3, SERPINA3, SERPINE1, SERPINE2, SERPINI1, SESTD1, SH3BGRL3, SIK1, SIN3A, SLAMF7, SLC14A1, SLC20A1, SLC26A2, SLC30A1, SLC38A1, SLITRK2, SLITRK6, SNTB2, SP100, SPINT1, SPRED2, ST8SIA4, STC1,
TAC1, TACSTD2, TBC1D20, TBX3, TENT5C, TFE3, TFPI2, TGFBI, THUMPD3, TIMP1, TJAP1, TLN2, TLR2, TM4SF1, TMEM132A, TMEM158, TMT1B, TMX4, TNFRSF10B, TNFRSF11B, TNFRSF1B, TOP1, TOX4, TPBG, TSC22D1,
TSPAN17, TUSC3, TUT7, TXNIP, TYMP, UCP2, UNC13A, UNC5B, USP4, VCAN, VDAC1, VEGFA, VMP1, WDR83, WEE1, WIPF1, WLS, WWTR1, ZBED5, ZCCHC17, ZFHX2, ZFHX4, ZNF365, ZNF667-AS1, ZYX

Down-regulated or lower (300):
MND1, PSMC3IP, STX3, ETS1, COX7C, CNTN1, KIF20A, LDHB, ABCB5, C22orf39, PEX2, AFF3, HMGCR, PIAS1, RRM1, SFXN4, ZNF106, LOC100505498, FSTL1, MTMR10, ARHGEF6, PRIM2, PRDM2, SMC6, GK,
CERT1, STOM, RPP25, IRF2BP2, SHMT1, ELP2, HDGFL3, MTHFD1, MARCKS, SSU72, DAPK1, RNASEH2A, ARMCX6, CDK1, NEK3, DPP4, SLC9A8, RHNO1, NEK2, COL11A1, RAB33A, LOC102659288, STRBP, OVOS2P, SHLD2,
PPARA, ATP5MC3, ACTRT2, PPIA, LRRC8E, MRPS15, TBX2, KIAA0930, PELI2, TEX15, ANLN, MED6, NDRG2, PLK4, RAB27A, TLE6, HCG4, BARD1, ZHX1, MTUS1, GJC1, RPS11, FAM89A, ALDH7A1, FADS1,
RPL22, SPP1, CRISPLD1, MAP2, RETREG2, CKS2, SEC11A, SMARCA1, USP2, HP1BP3, OSBPL1A, FAM111A, MEGF9, NQO1, CEBPZ, MAPK15, MTMR9LP, SPATA19, TK1, BNC2, LOC283454, CHP1, GALNT3, PMCH, UBXN8,
FAF1, STX7, EIF4E3, VRK1, MPHOSPH9, NEK6, IARS2, GNPTAB, TRAK2, ICMT, PIK3CB, OXR1, ZBTB47, QKI, RAB32, PIF1, RHOQ, EPHA5, BBIP1, ARL4C, GAS2L3, FOXN3, MYLK3, EIF1B-AS1, CENPO,
FCRLA, TYRO3, KCNIP3, CELF2, RBBP8, MYOF, RBBP4, ZNF395, KDELR3, INSIG1, DDX19A, EEF2K, MIR4458HG, USP48, RFX5, LAPTM4B, DIPK1B, CDS2, CCL28, ZNF559, HACD4, RFC5, FAIM, CKAP5, RPS6,
MTDH, GNL3, DHFR, PRKG1, SLC6A6, CD79B, LONRF1, CARMIL1, PKIA, PRTG, PDE3A, ETFA, SEPHS1, UBE2C, FANCI, RRM2, HMGB1, HELLS, CNOT6, USP33, GLT8D1, GSTO1, TACC3, RBM6, MET,
MLIP, SAP30L, FTH1, MYEF2, ZFAS1, CCN3, ACAT2, AK5, H2AZ1, DLGAP5, TBC1D14, BRCA1, MLANA, CYFIP1, FEN1, TMEM245, BRD7, SLC1A4, FNIP2, PHF14, DIP2C, TRIM14, PPP2R5A, SWAP70, WIPI1,
ITM2A, CPXM2, SLC8A1, TCF19, CCNB1, CMBL, SNCB, THY1, CDR1, HYCC1, TP53INP1, RHOJ, SLC25A13, NAP1L5, VPS13B, CDK5R1, PIM1, TTC28, ZWILCH, SETDB2, ATP11A, PRKD3, CRTAP, PLTP, TEX9,
PRDM5, TRIM7, ANTXR1, NDN, LGI3, HAGLR, SPRY1, CPPED1, SRPK2, CENPU, ADI1, TEX41, ANXA4, SLC39A6, SLC25A5, FECH, MTX2, ARLN, WASHC4, URI1, FCHO2, ST3GAL6, PFKM, RRAGD, MTERF1,
RLN2, MDM4, DLG1, ADSS1, TFAP2A, GNAQ, SNN, PTPN13, RBPMS, IGSF3, MOB3B, LOC646762, H1-3, ASAH1, DENND2A, ITPRIPL2, PLA1A, DAB2, WDFY1, PLEKHO1, RPL3, PEBP1, PHLDB2, PROS1, CCDC34,
SQLE, SHANK3, SNAI2, KDSR, CGGBP1, KLHL41, TRO, RNF207, FHIP2A, MRPL23, CENPN, PSMB4, BCL2, TGIF2, LRMDA, ERAP2, ATP8B2, TBC1D16, AIMP1, RFC2, RPL22L1, PARPBP, MRPL57, CNBP, CCNG1
